Organism: Homo sapiens
Source: Harmonizome dataset LINCS L1000 CMAP Signatures of Differentially Expressed Genes for Small Molecules
Set type: small molecule perturbation
Association: gene-small molecule associations by differential expression of gene following small molecule perturbation
Measurement: gene expression by L1000 assay

Increased expression (135):
1060P11.3, ABCC3, ABCG1, ABLIM1, AGR2, AKT3, ALDH5A1, AMDHD2, ANXA4, AREG, ASAH1, ATP9A, BEX1, BTF3, C6orf62, CAMLG, CAV2, CAVIN2, CCNG2, CD55, CEBPA, CIRBP, CST1, CTSA, CXCL8,
DOCK9, DUSP4, EGFR, EIF3D, EIF3E, EIF3M, EIF4B, EPAS1, EPS8, F2RL1, FOSB, FOSL2, FXR1, GALC, GATAD1, GOLGA8A, GOLGA8H, GPR137B, GRN, GSE1, H2AC25, HEBP1, HLA-E, HOPX, IDS,
IGBP1, IGF1R, IL1R1, IMPDH2, IRS1, IRS2, ITPR3, JADE2, KANK1, KCNN4, KLF6, LAMA4, LETMD1, LGALS3, LOX, LXN, MAFF, MET, MGLL, MINDY1, MNT, MTMR11, MXI1, MYOF, NBEA,
NBR1, NOP53, NPTX2, NR4A2, OGT, ORAI3, PAM, PAPSS2, PDGFC, PDLIM5, PGLS, PLCB4, POLR1D, PSCA, PTEN, QARS, QPCT, RASGRP1, RASSF2, RBKS, RELB, RGS5, RPL31, RPL36, RRAGD,
RSL1D1, RSRP1, SAMD4A, SATB1, SCAMP1, SERPINB1, SERPINB6, SERPINE1, SLC16A6, SMAD3, SMYD2, SNHG32, SOX4, STC1, SULT1C2, TFF1, TFPI, TFPI2, TGM2, THBS4, TM4SF1, TPCN1, TPP1, TRAF5, TRAPPC6A,
TRIB2, TRIM8, USE1, VAT1, VDAC1, VWF, WDR45, YPEL5, ZNF185, ZNF277

Decreased expression (136):
- GTSE1 (G2 and S-phase expressed 1)
- IGKV4-1 (immunoglobulin kappa variable 4-1)
- RPN1 (ribophorin I)
- CKS1B (CDC28 protein kinase regulatory subunit 1B)
- RFC3 (replication factor C subunit 3)
- NCAPG2 (non-SMC condensin II complex subunit G2)
- FANCI (FA complementation group I)
- MCM10 (minichromosome maintenance 10 replication initiation factor)
- GAL (galanin and GMAP prepropeptide)
- CEP55 (centrosomal protein 55)
- CCNF (cyclin F)
- BUB1B (BUB1 mitotic checkpoint serine/threonine kinase B)
- RFC5 (replication factor C subunit 5)
- KIF15 (kinesin family member 15)
- MCM3 (minichromosome maintenance complex component 3)
- MYCBP (MYC binding protein)
- CCND3 (cyclin D3)
- EMP2 (epithelial membrane protein 2)
- CCNA2 (cyclin A2)
- POLA2 (DNA polymerase alpha 2, accessory subunit)
- CXCL10 (C-X-C motif chemokine ligand 10)
- CHEK2 (checkpoint kinase 2)
- SUB1 (SUB1 regulator of transcription)
- GGH (gamma-glutamyl hydrolase)
- GINS1 (GINS complex subunit 1)
- CDC7 (cell division cycle 7)
- CCNB2 (cyclin B2)
- CDK1 (cyclin dependent kinase 1)
- DHFR (dihydrofolate reductase)
- KIF18B (kinesin family member 18B)
- CENPN (centromere protein N)
- MYBL2 (MYB proto-oncogene like 2)
- CDK2 (cyclin dependent kinase 2)
- DLGAP5 (DLG associated protein 5)
- AURKA (aurora kinase A)
- MCM5 (minichromosome maintenance complex component 5)
- ORC6 (origin recognition complex subunit 6)
- RRM2 (ribonucleotide reductase regulatory subunit M2)
- SLPI (secretory leukocyte peptidase inhibitor)
- OIP5 (Opa interacting protein 5)
- UBE2C (ubiquitin conjugating enzyme E2 C)
- MAN1A1 (mannosidase alpha class 1A member 1)
- IGHD (immunoglobulin heavy constant delta)
- VRK1 (VRK serine/threonine kinase 1)
- HMGCS1 (3-hydroxy-3-methylglutaryl-CoA synthase 1)
- DHCR24 (24-dehydrocholesterol reductase)
- ZWINT (ZW10 interacting kinetochore protein)
- BUB1 (BUB1 mitotic checkpoint serine/threonine kinase)
- YWHAH (tyrosine 3-monooxygenase/tryptophan 5-monooxygenase activation protein eta)
- CDC6 (cell division cycle 6)
- PHGDH (phosphoglycerate dehydrogenase)
- DSCC1 (DNA replication and sister chromatid cohesion 1)
- HAT1 (histone acetyltransferase 1)
- RAD51C (RAD51 paralog C)
- MARS1 (methionyl-tRNA synthetase 1)
- MCM6 (minichromosome maintenance complex component 6)
- CDCA3 (cell division cycle associated 3)
- KIF14 (kinesin family member 14)
- PRIM1 (DNA primase subunit 1)
- KIF20A (kinesin family member 20A)
- NAT1 (N-acetyltransferase 1)
- NCAPG (non-SMC condensin I complex subunit G)
- MAD2L1 (mitotic arrest deficient 2 like 1)
- CXCL9 (C-X-C motif chemokine ligand 9)
- PSAT1 (phosphoserine aminotransferase 1)
- KPNA2 (karyopherin subunit alpha 2)
- DTL (denticleless E3 ubiquitin protein ligase adapter)
- GPM6B (glycoprotein M6B)
- CDC20 (cell division cycle 20)
- PEA15 (proliferation and apoptosis adaptor protein 15)
- SCGB1D2 (secretoglobin family 1D member 2)
- SNRNP25 (small nuclear ribonucleoprotein U11/U12 subunit 25)
- BIRC5 (baculoviral IAP repeat containing 5)
- PBK (PDZ binding kinase)
- YKT6 (YKT6 vesicular SNARE protein)
- ATAD2 (ATPase family AAA domain containing 2)
- DBF4 (DBF4-CDC7 kinase regulatory subunit)
- IDI1 (isopentenyl-diphosphate delta isomerase 1)
- MCAM (melanoma cell adhesion molecule)
- CHORDC1 (cysteine and histidine rich domain containing 1)
- CXCL13 (C-X-C motif chemokine ligand 13)
- JCHAIN (joining chain of multimeric IgA and IgM)
- PI3 (peptidase inhibitor 3)
- PRC1 (protein regulator of cytokinesis 1)
- LAPTM4B (lysosomal protein transmembrane 4 beta)
- MCM4 (minichromosome maintenance complex component 4)
- CSRP2 (cysteine and glycine rich protein 2)
- S100A9 (S100 calcium binding protein A9)
- ASF1B (anti-silencing function 1B histone chaperone)
- EIF4EBP1 (eukaryotic translation initiation factor 4E binding protein 1)
- TK1 (thymidine kinase 1)
- CENPA (centromere protein A)
- SCGB2A1 (secretoglobin family 2A member 1)
- TFAP2B (transcription factor AP-2 beta)
- PRKCB (protein kinase C beta)
- H2AZ1 (H2A.Z variant histone 1)
- RFC4 (replication factor C subunit 4)
- KRT5 (keratin 5)
- FEN1 (flap structure-specific endonuclease 1)
- PSRC1 (proline and serine rich coiled-coil 1)
- NDC80 (NDC80 kinetochore complex component)
- HMMR (hyaluronan mediated motility receptor)
- CA2 (carbonic anhydrase 2)
- IGKC (immunoglobulin kappa constant)
- TMPO (thymopoietin)
- IGHM (immunoglobulin heavy constant mu)
- FOXM1 (forkhead box M1)
- MSX1 (msh homeobox 1)
- KIF4A (kinesin family member 4A)
- SKP2 (S-phase kinase associated protein 2)
- CXCL14 (C-X-C motif chemokine ligand 14)
- IGKV1-5 (immunoglobulin kappa variable 1-5)
- GINS2 (GINS complex subunit 2)
- AURKB (aurora kinase B)
- IGL (immunoglobulin lambda locus)
- CALML4 (calmodulin like 4)
- LMNB1 (lamin B1)
- AQP3 (aquaporin 3 (Gill blood group))
- TIMELESS (timeless circadian regulator)
- SDF2L1 (stromal cell derived factor 2 like 1)
- CDC25A (cell division cycle 25A)
- CDKN3 (cyclin dependent kinase inhibitor 3)
- RPA3 (replication protein A3)
- MFAP4 (microfibril associated protein 4)
- BRCA1 (BRCA1 DNA repair associated)
- CENPU (centromere protein U)
- PCP4 (Purkinje cell protein 4)
- H2AX (H2A.X variant histone)
- LTF (lactotransferrin)
- RFC2 (replication factor C subunit 2)
- NCAPH (non-SMC condensin I complex subunit H)
- ITGAE (integrin subunit alpha E)
- TRIP13 (thyroid hormone receptor interactor 13)
- TUBG1 (tubulin gamma 1)
- KRT14 (keratin 14)
- AK1 (adenylate kinase 1)

Gene list: BRD-A45498368_WYE-125132_A549_24_h_1.11_um
